BRD-K13810148_-666_A375_6.0_h_10.0_um
Homo sapiens, Harmonizome dataset LINCS L1000 CMAP Signatures of Differentially Expressed Genes for Small Molecules

Set type: small molecule perturbation
Association: gene-small molecule associations by differential expression of gene following small molecule perturbation
Measurement: gene expression by L1000 assay

Increased expression (218):
TNS1, FBLN5, SQLE, CCNA1, MTUS1, LRRN3, LPIN1, IL32, KCTD5, TSPAN7, HMGCS1, PHKG2, ACTG2, WFS1, ACOT7, MICA, JUNB, SCD, ALDOC, RIMS3, F11R, ROGDI, STX1A, ARHGEF4, TUBA1A,
PADI2, RND1, DHRS2, CD55, IDH2, TUBB2A, DOK5, GSN, JPT1, POR, IDI1, NR4A3, WFDC1, MCOLN1, TUFT1, HEBP1, LTA4H, BZW2, PTGDS, FADS3, MPC1, PLPPR4, MAN2B1, SLC31A1, ALOX5,
GNPTAB, SERPINB9, ANOS1, GLRX, ADRB2, ISG15, CDKN1C, MEF2C, FYB1, SC5D, TYROBP, OAT, NEU1, CORO1A, ASMTL, PCMT1, RAB11FIP1, ASS1, HSD11B1, POLB, CYLD, RBP1, NDRG1, SPINT2, GOLGA7,
TNFSF10, LTBP1, LIPA, EPHX1, FDFT1, IDH1, LBH, UCP2, SULT1A1, BCL3, FBXO2, COX6A1, SH3BP5, TFRC, EAF2, LSS, RUBCNL, MDH1, ATF3, AQP1, ACAA1, HGF, NAGK, S100A14, P4HA2,
EZR, ALAS1, LRCH4, RAD9A, FKBP14, CALM1, PCK1, BNIP3L, ANKRD46, DSTN, FOXO4, 1060P11.3, DNAJB9, GCA, ASAP3, MX1, PLA2G15, CREB3L2, CETN2, MARCHF2, SUSD4, CITED2, VCL, NMT2, C1QB,
ZNF331, G6PD, PLA2G2A, ASNS, IFIT1, ZFP36, VAT1, MGST3, SPTAN1, PBXIP1, TUBA4A, SPTSSA, TIMP3, CYFIP2, SLC46A3, ID2, FAM117A, WIPI1, AKTIP, SPINK2, MT1X, CLU, PCYOX1, IFT57, CYB5R1,
SCPEP1, STX7, NEBL, ARHGAP25, BTG2, DRC9, CSF1R, IDS, NHERF1, SAT1, DNAJB4, ALOX5AP, CDKN1A, ADIRF, KIF1A, IFI6, WDR47, MAPT, HECA, OSR2, SH3GLB2, ERG28, CIB1, ADA2, DCN,
DNAJB1, NOSIP, NPC1, ABCA7, FOSB, VWA5A, PRSS2, NCOA3, PTPN1, SST, INSIG1, MLF1, LGMN, TKTL1, DGKA, VAMP8, MMP1, SPIB, NFIL3, BBOX1, DHCR7, VAMP7, RHOB, ALDH2, YPEL5,
CLIC5, SEPTIN6, ALDOB, GM2A, CTSW, MSMO1, ST3GAL5, UCHL3, CLDN10, EFHD1, PGGHG, SNN, SLC9A6, CSRP1, ATG2A, CHI3L1, IL2RG, AAMDC

Decreased expression (177):
PLK1, CAPN2, NRIP1, TSPAN8, GABPB1, GSAP, MAFF, USP7, SNUPN, EXOSC4, DDIT4, SLC25A15, PARVB, ANK3, REV1, PON2, IGFBP7, SCAND1, SPRY1, ATF1, PARP2, ECPAS, ZBED1, PTPRN2, FOSL1,
ELOVL6, TLCD3A, PTPRZ1, SPR, C6orf62, ALDH1A3, FEN1, DUT, LAMC1, YWHAE, LAMB1, PAX2, TSR1, ZBTB20, LCMT2, SFRP1, MLLT11, OBSL1, SINHCAF, SPARC, NUP62, PAXIP1, HOXA10, DUSP4, HOXB2,
NAXD, ADO, LSM6, EMP3, GAS2, BDH1, KHNYN, CA12, TYMS, CASD1, NCOA2, CCND2, DACH1, MOK, LPL, DCLK1, IRAK1, DCTD, SUMO3, C2CD5, LRRC41, SNRPE, IFITM3, TMPO, NFKBIA,
NMI, RAB13, MARCKS, NBN, KPNB1, KIZ, HOXB7, SYNCRIP, MECOM, IGFBP6, ADORA2B, NUP50, ANP32B, SCUBE2, KANK1, KRT6B, IRS2, DEK, THBS1, METTL1, TGFBI, CCND1, GALNT7, KYNU, USP22,
POLE2, TIMM13, DNPH1, AKAP8, ADNP, SLC35F2, SLC25A6, NETO2, UBE2E3, HMGA2, TGFB1I1, ZC3H4, ACTN1, IGF1R, CREBBP, NSMAF, PDGFC, SLC7A1, EMG1, KEAP1, SMAD3, JADE2, MCTP1, CBR3, SMAGP,
PTPN12, GSTO1, CD58, IGF2BP2, GRWD1, ZIC1, SUV39H1, FOXM1, SPRY2, FBN1, CYREN, PRSS23, NRN1, RRS1, FSTL1, PDGFA, GEMIN4, RNPS1, MET, GSDME, ALDH3A1, NID1, EREG, TCERG1, FHL2,
RCN1, AUTS2, RRM2, TFAP2B, MDK, KRT14, EIF5A, VCAN, HDGFL3, NFKB1, LANCL2, NPY1R, DKK1, GATAD1, HMGCS2, SLC19A1, BEX1, RAB38, KIF18B, ZHX2, RPL37A, HMGB2, PHLDA1, KLF9, TSEN2,
AP1S2, PDS5B
